Organism: Homo sapiens
Source: Enrichr library LINCS L1000 Chem Pert
Set type: genes differentially expressed after treatment with a drug or compound
Resource: https://clue.io/

Up-regulated or higher (173):
ABAT, ABCB6, ABCC3, ABCC6, ABCF3, ACADL, ACLY, ACOT9, ACOX1, ACOX3, ADAM17, ADCYAP1, ADIPOR2, AGL, AKAP9, AKR1C2, ALAS1, ALDH3A2, ALDH7A1, ANGPTL2, ANP32A, AOX1, APBA1, APOE, APOOL,
ARID1A, ATP6V0A2, ATP6V0E1, ATRX, ATXN2L, AVP, BASP1, BBIP1, BHMT2, BIN3-IT1, BIRC2, BTN2A2, C1orf35, CACNA1D, CACNA1F, CACYBP, CALU, CAPN3, CARD10, CCDC144A, CCNA1, CCNA2, CDKN2D, CEP68, CEP85,
CFH, CLDN18, CLU, CNNM3, COL1A1, COPS7B, COPS8, CPN2, CRH, CRISP1, CRYGA, CRYGB, CRYGC, CS, CT62, CTBP2, CTSS, CXCR6, DCTD, DDR1, DDX52, DHRS12, DLGAP1, DMTN, DNMT3L,
DPM2, DPT, DR1, DSG2, DST, DTL, DUSP22, ECEL1, EDEM3, EID1, EIF4ENIF1, ELK1, EN2, ENSA, EPHA3, EPS8L1, ETV2, FAM182B, FAM53C, FAS, FBXO24, FOXG1, FOXO4, FSHB, FSHR,
GADD45A, GALR2, GAPVD1, GHR, GK, GNAI2, GNAI3, GNL3L, GOLGB1, GSTM1, GTF2E2, GTF2H3, GUCY1B2, H2AX, HAB1, HCG4B, HEG1, HLA-F-AS1, HMGXB4, HSPH1, IFT122, IGF1R, IGF2R, IKBKB, IRS1,
KCNF1, KCTD14, KDM6A, KIFC3, KRAS, LAMA1, LEPR, LETM1, LIG3, LIMCH1, MAP3K4, MARF1, MIA2, NOTCH1, NPAS2, NR3C1, NR3C2, PACSIN3, PID1, PIN1P1, PKP3, PLS1, PMEPA1, PPIG, PPP6R1,
PROM1, PRRC2A, PTGES, PTK2B, PTPN12, PTPRF, RAB3GAP2, RASA1, RMC1, SLC17A7, SMC1A, SNX6, SPP1, SRCAP, SYNGR3, TAF7L, TEDC2, TLR5, VCAM1, VWA7, WASHC3, ZC3H7B, ZNF586

Down-regulated or lower (202):
AARSD1, AASDHPPT, ACTB, ACTN4, ACTR5, ADAM5, ADAMTS8, ADCY1, ADCY2, ADD3, ADGRB1, ADGRE3, AGK, ALDOC, AMD1, AMH, ANKHD1, ANKRD36BP2, ANXA5, AP1M2, APAF1, APPBP2, ARAP2, ARHGAP25, ARHGAP26,
ARHGAP35, ARID4B, ARL1, ARL6IP4, ARMC8, ARRB2, ARSB, ASAH1, ASB1, ASMT, ASPN, ASXL2, ATP2A3, ATP2C1, ATP6V1D, ATP8B4, ATRX, B3GALT1, BAD, BAHD1, BAZ2A, BCL6, BIN1, BLCAP, BLK,
BSPRY, BTN3A1, C2CD2, C8orf44, CABIN1, CACNG2, CALML3, CALY, CAPN2, CAPN3, CAPZB, CASP10, CBX3, CCDC93, CCHCR1, CD207, CD24, CD3G, CD44, CD47, CD84, CDC14A, CDC16, CDC42EP3, CDH18,
CDKL5, CDV3, CENPC, CEP135, CES2, CES3, CHAT, CHD3, CIAO3, CLIC3, CLINT1, CLPTM1, CLTB, CMKLR1, CNOT4, COA1, COL5A1, CRYBB1, CSPG5, CTNND1, CTRL, DAXX, DBP, DCAF8, DCAKD,
DDOST, DDT, DDX3X, DEGS1, DIMT1, DIPK2B, DNAJC4, DPP6, DSCC1, DSP, DUSP3, DUSP4, EBAG9, EED, EFCAB14, EIF1, EIF2AK1, ELK4, ELMO1, EML3, EPHA3, EPO, EVI2B, FAM13A, FBLN2,
FBRS, FBXO11, FCAR, FERMT2, FGB, FGF18, FGFR2, FKBP1A, FOXD2, FUBP1, FZD1, GABRG2, GABRR2, GAPDH, GDI2, GFI1B, GGCX, GK, GLOD4, GMIP, GNPAT, GPR161, GPR25, GPR37L1, GPRC5B,
GUCY1A2, H2BC5, HADH, HCG4, HIF1AN, HINT1, HNRNPC, HR44, HROB, IFNA2, IKBKE, JMJD6, JPT2, KNG1, LAGE3, LINC01565, LSR, MNAT1, MYO1F, NOSIP, NPAS2, NPRL3, NRIP3, OXCT1, P3H2,
PLK1, PLOD3, PLSCR4, POLD4, POP4, PRR15L, PSME2, RPN1, SLC25A46, SLF2, SMNDC1, STAT5B, SYNE2, TAF6, TCERG1, TCF3, TENT5A, TIMM17B, TMCO1, TOP2A, TRAPPC6A, TSPAN3, UBE2L6, USP14, UTP25,
ZC2HC1C, ZMYM2

Set: CPC007 MCF7 24H-vorinostat-10.0
